Organism: Mus musculus
Source: Enrichr library HDSigDB Mouse 2021
Set type: gene signatures collected for Huntington's disease research
Resource: https://www.hdinhd.org/

Genes (56):
- Sptssb (serine palmitoyltransferase, small subunit B)
- Fabp7 (fatty acid binding protein 7, brain)
- Isoc1 (isochorismatase domain containing 1)
- Scrt1 (scratch family zinc finger 1)
- Vps33a (VPS33A CORVET/HOPS core subunit)
- Mmp14 (matrix metallopeptidase 14 (membrane-inserted))
- Rnd3 (Rho family GTPase 3)
- Hapln4 (hyaluronan and proteoglycan link protein 4)
- Rpap2 (RNA polymerase II associated protein 2)
- Rtp4 (receptor transporter protein 4)
- Mansc1 (MANSC domain containing 1)
- Camkk2 (calcium/calmodulin-dependent protein kinase kinase 2, beta)
- Rom1 (rod outer segment membrane protein 1)
- Atp10d (ATPase, class V, type 10D)
- Slc15a2 (solute carrier family 15 (H+/peptide transporter), member 2)
- Rgs7bp (regulator of G-protein signalling 7 binding protein)
- Olfml1 (olfactomedin-like 1)
- Apod (apolipoprotein D)
- Syt2 (synaptotagmin II)
- Sema7a (sema domain, immunoglobulin domain (Ig), and GPI membrane anchor, (semaphorin) 7A)
- Atxn2 (ataxin 2)
- Rab37 (RAB37, member RAS oncogene family)
- Kif5b (kinesin family member 5B)
- Rpgrip1 (retinitis pigmentosa GTPase regulator interacting protein 1)
- Galnt9 (polypeptide N-acetylgalactosaminyltransferase 9)
- Kcng4 (potassium voltage-gated channel, subfamily G, member 4)
- Etnppl (ethanolamine phosphate phospholyase)
- Adarb1 (adenosine deaminase, RNA-specific, B1)
- Amhr2 (anti-Mullerian hormone type 2 receptor)
- Sh2b3 (SH2B adaptor protein 3)
- Kcnc3 (potassium voltage gated channel, Shaw-related subfamily, member 3)
- Cit (citron)
- Aldh2 (aldehyde dehydrogenase 2, mitochondrial)
- Fam107a (family with sequence similarity 107, member A)
- Plxdc1 (plexin domain containing 1)
- Prxl2c (peroxiredoxin like 2C)
- Tbc1d4 (TBC1 domain family, member 4)
- Camk2n1 (calcium/calmodulin-dependent protein kinase II inhibitor 1)
- Scn4b (sodium channel, type IV, beta)
- Nat8l (N-acetyltransferase 8-like)
- Scn3a (sodium channel, voltage-gated, type III, alpha)
- Lgi3 (leucine-rich repeat LGI family, member 3)
- Stac2 (SH3 and cysteine rich domain 2)
- Sugct (succinyl-CoA glutarate-CoA transferase)
- Rab27b (RAB27B, member RAS oncogene family)
- Sptlc1 (serine palmitoyltransferase, long chain base subunit 1)
- Pappa (pregnancy-associated plasma protein A)
- Syt4 (synaptotagmin IV)
- Ppp1r3e (protein phosphatase 1, regulatory subunit 3E)
- Ecrg4 (ECRG4 augurin precursor)
- Kcna1 (potassium voltage-gated channel, shaker-related subfamily, member 1)
- Cabcoco1 (ciliary associated calcium binding coiled-coil 1)
- Armh4 (armadillo-like helical domain containing 4)
- Cmbl (carboxymethylenebutenolidase homolog)
- Peli2 (pellino 2)
- Rps3 (ribosomal protein S3)

Set: Expression In Mesencephalon Of 24 Mon Ataxin-2 KO Spinocerebellar Ataxia 2 Mice GSE55177
Study: GSE55177
